Organism: Homo sapiens
Source: Harmonizome dataset CMAP Signatures of Differentially Expressed Genes for Small Molecules
Set type: small molecule perturbation
Association: gene-small molecule associations by differential expression of gene following small molecule perturbation
Measurement: gene expression by microarray

Increased expression (100):
MACF1, VAMP2, DNM3, CPA4, XAB2, DMPK, ZBED1, FLJ11292, ADCY3, MINK1, RRP12, EFNB3, MOB3B, FHOD1, SERGEF, VASH2, TNPO2, DUSP13B, CHKB, STK24, FRZB, IFT27, STK11, DICER1, RTEL1,
EGFL7, TIMP3, KIT, ARHGEF17, MAS1, IRF2BP1, PCDH7, TRPM3, MBNL3, HIPK2, FSCN1, TMOD1, TLE2, VIM, LAMP3, SCN1B, PI4K2A, HAP1, SIGLEC8, CASZ1, PCDHA9, ADAM23, TRPM6, IGHG1, ARHGEF1,
KCNJ5, ALDH4A1, DOK1, MRTFA, WDR62, TJP3, CCNJL, FCN1, CAMK1, COPA, LPCAT4, ZNF76, LRCH4, GPER1, MZF1, CTBP2, IL6R, PLIN2, CRYBG2, PEX6, SOX2, INHBA, APBA2, ST3GAL2, ZMIZ2,
MAP2K7, HTR4, NFATC1, CA5B, VPS13B, FABP3, AMFR, AP5Z1, GPR15, MAP4, MMP16, PIDD1, SHOX2, SYDE1, CFLAR, MMP25, ZZEF1, LILRB3, GREB1, C4BPA, PENK, HSD3B1, KCNJ15, EWSR1, APOM

Decreased expression (94):
AAR2, ABHD17B, ACSF2, ACTR1B, AKAP12, ANKRD13C-DT, ANKRD40, ANXA2P3, ARC, ARRB1, ATAD5, BPGM, C1orf56, CBL, CLDN1, CNPY3, CRADD, CTNNBIP1, CYP1A1, DHRS3, EMSY, EXD3, FAM30A, FBXO22, FRS2,
GAMT, GATA4, GNA13, GRB7, GTF2I, H2AC14, IFI6, IL17RA, IRF1, JMJD4, KCTD20, KDM8, KPTN, KRT86, LINC00115, LMO2, LOC730101, LY6D, LYPD1, MATCAP2, MBTPS2, MGC12488, MNX1, MTNAP1, NDST2,
NNAT, NUP42, NXN, P3H1, PAQR6, PCDH12, PDP1, PLIN3, PLXNA3, POMT2, PRICKLE3, PTTG3P, R3HCC1L, RAB27B, RCN1, RFTN1, RGS2, RHPN1-AS1, RNF126P1, RPAP2, SAMHD1, SCAI, SHARPIN, SLC16A6, SLC35C1,
SLIT2, SMR3A, SP1, TBX19, THBS3, THNSL1, TICAM1, TRAF6, TRAPPC14, TRPM4, TSPAN1, TUBA3C, TUT1, UBQLN4, WDR76, ZCWPW1, ZNF571, ZNF675, ZNF747

Gene list: monocrotaline-6771
